Organism: Homo sapiens
Source: Enrichr library LINCS L1000 Chem Pert
Set type: genes differentially expressed after treatment with a drug or compound
Resource: https://clue.io/

Up-regulated or higher (21):
- AK2 (adenylate kinase 2)
- ATF2 (activating transcription factor 2)
- ATP2B1 (ATPase plasma membrane Ca2+ transporting 1)
- CAPN10 (calpain 10)
- CCNA2 (cyclin A2)
- CD55 (CD55 molecule (Cromer blood group))
- CLN5 (CLN5 lysosomal BMP synthase)
- DKFZP434A062 (uncharacterized LOC26102)
- DTNA (dystrobrevin alpha)
- GAR1 (GAR1 ribonucleoprotein)
- GCAT (glycine C-acetyltransferase)
- ITGA2 (integrin subunit alpha 2)
- KCNK5 (potassium two pore domain channel subfamily K member 5)
- NRG1 (neuregulin 1)
- PPP2R5D (protein phosphatase 2 regulatory subunit B'delta)
- PRKX (protein kinase cAMP-dependent X-linked catalytic subunit)
- PRR14 (proline rich 14)
- RETREG2 (reticulophagy regulator family member 2)
- TAPBPL (TAP binding protein like)
- TG (thyroglobulin)
- TRPM3 (transient receptor potential cation channel subfamily M member 3)

Down-regulated or lower (53):
ACTR5, ADAM5, AIMP2, ANKRD36BP2, ANXA5, APC2, ASB1, BAD, C19orf53, C2CD2, CADM4, CD86, CDC16, CDKL5, CETN3, CHD3, CNIH1, COA1, CPEB1, CR2, DEGS1, DPYD, DSP, EIF4A1, ELK4,
EPS8L2, FERMT2, FGF18, FGFR2, FRAT1, FUBP1, GABRG2, GFI1B, GPLD1, GRK3, GRN, GTF2A1, GUCY1A2, H2BC5, HHEX, HROB, MYL9, PRKACA, PSME2, PTGS1, RFC2, RSRP1, STAT5B, TFDP1, TIMM9,
TOR1A, WASF3, ZC2HC1C

Gene list: CPC004 PC3 24H-wortmannin-10.0
